Set: STX3
Species: Homo sapiens
Database: Harmonizome dataset CM4AI KOLF21J CRISPRi Gene Perturbation Atlas
Description: syntaxin 3. The gene is a member of the syntaxin family. The encoded protein is targeted to the apical membrane of epithelial cells where it forms clusters and is important in establishing and maintaining polarity necessary for protein trafficking involving vesicle fusion and exocytosis. Alternative splicing results in multiple transcript variants. [provided by RefSeq, May 2010] (NCBI Entrez Gene Database, 6809)
Set type: gene perturbation
Association: gene-gene perturbation associations by differential expression of gene A following perturbation of gene B
Measurement: gene expression by RNA-seq

Increased expression (264):
ZNF572, UPK3A, SPOCK2, NUAK2, FAM167A, CDH5, EGFR, GPR55, HTT, DUXA, IZUMO3, SMARCAL1, SPINK4, NANOS3, TMPRSS11F, OR5P3, WEE2, S1PR1, GOLGA7B, C10orf67, AXDND1, VSX2, AMBN, ERVFRD-1, ITK,
TMEM95, PCDHA8, PCDHA3, LBHD1, SPDYE6, CRB1, ZFP57, DGAT2L6, SLC39A4, C12orf71, PTGER1, PCDH1, GNAT2, RAB23, RIMBP3C, LARP6, MUC22, TBATA, OXT, B3GNT9, BMP4, TRIM72, ARSF, CA1, PKP1,
SERPINE1, TCHH, TBX15, TINCR, TMEM100, PAX7, ABCF3, LYVE1, CEP295NL, OLFM4, SFXN3, ARSJ, BMP5, SPMAP2L, CBLIF, SMIM38, ANGPTL8, CCDC9B, H3-5, CEP43, H1-6, STING1, IRAG2, ZNF726, PI4KA,
LTB4R2, CLDN16, MINAR2, CRACDL, PTGR3, CIROZ, EPCIP, WASL-DT, LINC02268, SYT15B, C17orf114, LOC124903233, LHFPL7, CFAP299, CBLL2, TERB1, FLACC1, CCDC187, AANAT, VN1R1, BNC1, SLC22A8, SLC22A1, ASIC4, LRRC71,
OR10AG1, PLEK2, GLIPR1L2, C6orf118, KLRF2, SLC9A2, SLAMF1, SH3TC2, MIP, LEKR1, MDK, FAM228A, SIM1, GOLGA6L10, RD3, DNAAF1, CCDC134, SPRR2F, TMPRSS6, SLC25A2, PROZ, ARMC3, GRAP, TSPAN8, SELL,
NHLRC1, CPLX4, MORC1, AQP4, KNCN, HSPA1L, LCN9, BPIFB2, WFDC6, WFDC1, GTF3C4, SLC11A1, CPA2, TAF7L, CLEC4G, SNAPC4, AQP8, BTNL9, BTNL8, CABP5, NACA2, LRRC46, KCNK3, RTBDN, NIM1K,
IGFBP7, RAD21L1, OPRK1, CTNNA1, CLDN34, GPR12, GRK7, IL1B, MYADM, SOS1, CTRB1, TCAP, PRAC1, SLC35F5, ERVV-1, HFE, PCDHAC2, ARHGAP40, LMX1A, PCNT, KIDINS220, SMPD1, OR5B2, DAPL1, PRTN3,
PPP1R14C, LRRK2, SFRP5, FBXO40, FSHR, CHRNA1, CHIT1, RASL11A, PLA2G12B, SIGLEC15, CYP4X1, OTOP2, GPR62, ITGA8, CLEC7A, LDHC, SUCO, RDH16, APOA1, CLEC2A, SPATC1L, GALNT9, ZNF648, GGN, CLNK,
CEP95, PYGM, PPP1R3F, ZC2HC1B, UEVLD, ADAMTS18, GMPR2, NMUR1, SERTM1, SLC22A9, PNLDC1, SPAG6, RPEL1, FAM9B, ZNF804B, CNTN2, DSPP, RHOJ, TGM3, FRMPD1, RGPD5, NOS2, PTGDR, FGF10, PTGDS,
PURG, ZNF534, TBCD, EXOSC7, SCN3A, NTSR2, ARL15, CMTM2, PARP15, GRAPL, AFG3L2, BCAS4, ASAH2, GPR50, DDX10, PSORS1C2, ZBTB7A, KPNA3, MYO9B, PYGO2, TTLL7, APOBEC2, KIF13A, TRIP13, BLTP3A,
BRD9, MAL2, PCDH18, KLC1, MICU1, GNG3, SLC2A4, FGF8, WDR5B, PIWIL4, PHETA1, ZNF473, ALG1L2, FBLN2

Decreased expression (125):
- RAMP3 (receptor activity modifying protein 3)
- OSGIN1 (oxidative stress induced growth inhibitor 1)
- RUNDC3A (RUN domain containing 3A)
- ZDHHC4 (zDHHC palmitoyltransferase 4)
- BACE1 (beta-secretase 1)
- PKP3 (plakophilin 3)
- RAI2 (retinoic acid induced 2)
- WDR88 (WD repeat domain 88)
- DNAJC5G (DnaJ heat shock protein family (Hsp40) member C5 gamma)
- SOX6 (SRY-box transcription factor 6)
- HRH1 (histamine receptor H1)
- FER1L6 (fer-1 like family member 6)
- ZBTB42 (zinc finger and BTB domain containing 42)
- RNF43 (ring finger protein 43)
- BMP8A (bone morphogenetic protein 8a)
- DHX30 (DExH-box helicase 30)
- CIART (circadian associated repressor of transcription)
- STX3 (syntaxin 3)
- CA11 (carbonic anhydrase 11 (inactive))
- TMEM74 (transmembrane protein 74)
- RPL39 (ribosomal protein L39)
- CYP1B1 (cytochrome P450 family 1 subfamily B member 1)
- CA9 (carbonic anhydrase 9)
- SERF1A (small EDRK-rich factor 1A)
- CCDC85C (coiled-coil domain containing 85C)
- SLC30A9 (solute carrier family 30 member 9)
- MBNL3 (muscleblind like splicing regulator 3)
- MEP1B (meprin A subunit beta)
- COMMD3 (COMM domain containing 3)
- TBC1D3L (TBC1 domain family member 3L)
- SF3B5 (splicing factor 3b subunit 5)
- FKBPL (FKBP prolyl isomerase like)
- STAT3 (signal transducer and activator of transcription 3)
- GNGT2 (G protein subunit gamma transducin 2)
- YAE1 (YAE1 maturation factor of ABCE1)
- SPACA9 (sperm acrosome associated 9)
- H3C12 (H3 clustered histone 12)
- RPS21-DT (RPS21 divergent transcript)
- SAXO5 (stabilizer of axonemal microtubules 5)
- BHLHE41 (basic helix-loop-helix family member e41)
- LTB (lymphotoxin beta)
- SRGAP3 (SLIT-ROBO Rho GTPase activating protein 3)
- C5orf58 (chromosome 5 open reading frame 58)
- ARAP1 (ArfGAP with RhoGAP domain, ankyrin repeat and PH domain 1)
- AASS (aminoadipate-semialdehyde synthase)
- ZNF573 (zinc finger protein 573)
- KCNAB1 (potassium voltage-gated channel subfamily A regulatory beta subunit 1)
- TLR2 (toll like receptor 2)
- LEF1 (lymphoid enhancer binding factor 1)
- C1QL3 (complement C1q like 3)
- PGLYRP1 (peptidoglycan recognition protein 1)
- PNPLA5 (patatin like domain 5, triacylglycerol lipase)
- GDF5 (growth differentiation factor 5)
- PRH1-TAS2R14 (PRH1-TAS2R14 readthrough)
- CCDC175 (coiled-coil domain containing 175)
- CCDC24 (coiled-coil domain containing 24)
- ARPP19 (cAMP regulated phosphoprotein 19)
- TCIRG1 (T cell immune regulator 1, ATPase H+ transporting V0 subunit a3)
- TDRD10 (tudor domain containing 10)
- C1orf94 (chromosome 1 open reading frame 94)
- TBC1D10A (TBC1 domain family member 10A)
- IL21R (interleukin 21 receptor)
- DUOX1 (dual oxidase 1)
- ANKRD65 (ankyrin repeat domain 65)
- AP4B1 (adaptor related protein complex 4 subunit beta 1)
- INPP4B (inositol polyphosphate-4-phosphatase type II B)
- CCDC184 (coiled-coil domain containing 184)
- ALG1 (ALG1 chitobiosyldiphosphodolichol beta-mannosyltransferase)
- SLC25A32 (solute carrier family 25 member 32)
- STARD3NL (STARD3 N-terminal like)
- TYMS (thymidylate synthetase)
- PEX11G (peroxisomal biogenesis factor 11 gamma)
- GLB1L2 (galactosidase beta 1 like 2)
- CFI (complement factor I)
- KLK7 (kallikrein related peptidase 7)
- PCDHA12 (protocadherin alpha 12)
- P2RX3 (purinergic receptor P2X 3)
- FNDC4 (fibronectin type III domain containing 4)
- RORB (RAR related orphan receptor B)
- KIF19 (kinesin family member 19)
- NOS3 (nitric oxide synthase 3)
- AP3S1 (adaptor related protein complex 3 subunit sigma 1)
- MPV17 (mitochondrial inner membrane protein MPV17)
- LPO (lactoperoxidase)
- STK32A (serine/threonine kinase 32A)
- SLC24A5 (solute carrier family 24 member 5)
- TMEM221 (transmembrane protein 221)
- EIF3M (eukaryotic translation initiation factor 3 subunit M)
- MFSD6L (major facilitator superfamily domain containing 6 like)
- SLC4A7 (solute carrier family 4 member 7)
- APOL2 (apolipoprotein L2)
- ATP2B4 (ATPase plasma membrane Ca2+ transporting 4)
- ZMAT2 (zinc finger matrin-type 2)
- SAXO1 (stabilizer of axonemal microtubules 1)
- EMC9 (ER membrane protein complex subunit 9)
- PRDX2 (peroxiredoxin 2)
- CALCOCO1 (calcium binding and coiled-coil domain 1)
- FBH1 (F-box DNA helicase 1)
- TMEM50B (transmembrane protein 50B)
- SPRY1 (sprouty RTK signaling antagonist 1)
- E2F5 (E2F transcription factor 5)
- SRRM1 (serine and arginine repetitive matrix 1)
- BLACAT1 (BLACAT1 overlapping LEMD1 locus)
- GTF2H5 (general transcription factor IIH subunit 5)
- CNDP2 (carnosine dipeptidase 2)
- PRNP (prion protein (Kanno blood group))
- FZD8 (frizzled class receptor 8)
- RECK (reversion inducing cysteine rich protein with kazal motifs)
- HTR1A (5-hydroxytryptamine receptor 1A)
- IPPK (inositol-pentakisphosphate 2-kinase)
- ADAP2 (ArfGAP with dual PH domains 2)
- PDE5A (phosphodiesterase 5A)
- MYT1 (myelin transcription factor 1)
- PKHD1 (PKHD1 ciliary IPT domain containing fibrocystin/polyductin)
- INPP5B (inositol polyphosphate-5-phosphatase B)
- ACTMAP (actin maturation protease)
- IFT81 (intraflagellar transport 81)
- NMI (N-myc and STAT interactor)
- GNL3 (G protein nucleolar 3)
- HSPA12A (heat shock protein family A (Hsp70) member 12A)
- CNOT1 (CCR4-NOT transcription complex subunit 1)
- TMEM60 (transmembrane protein 60)
- GOLIM4 (golgi integral membrane protein 4)
- ETFA (electron transfer flavoprotein subunit alpha)
- CENPB (centromere protein B)
